Organism: Mus musculus
Source: Enrichr library RNAseq Automatic GEO Signatures Mouse
Set type: genes differentially expressed between conditions of a GEO RNA-seq study

Up-regulated or higher (250):
Shld1, Pou2af1, Serinc5, Map3k5, Shmt1, Sec14l1, Zmynd19, Nol6, Mmp10, Ppif, Pes1, Prpf31, Sbno2, Rrp1b, Ipmk, Abcf2, Smyd5, Tnfsf8, Rcc1, Slc61a1, Mrpl12, Pinx1, Gfm1, Mims1, Niban2,
Ruvbl1, Sik3, Mtrr, Wdr55, Nop16, Lap3, Knop1, Elp1, Mettl1, Wdr3, Ahr, Esm1, Coro2a, Noc2l, Dis3, Mllt1, Slc37a2, Rrp15, Slc5a6, Socs2, Git1, Usp6nl, Pou2f2, Rrp12, Ddx27,
Scg2, Ppfibp1, Nol8, Rrn3, Eef1e1, Jaml, Mmp13, Stom, Dhx37, Nle1, Sema7a, Mrps2, Rrp9, Utp4, St6galnac4, Ctnna1, Gtf2a1, Rcl1, Noc3l, Eaf1, Slc1a5, Shtn1, Ccl20, Wdr77, Lrch1,
Txnrd1, Il22, Apex1, Xpot, Wdr43, Polr1b, Slc7a5, Ppat, Gnl2, Rbm19, Zeb2, Iars1, Ctps1, Trmt6, Chchd4, Nol11, Dock11, Bms1, Stat5a, Mpzl3, Klhl21, Smim3, Slc19a1, Sdad1, Spout1,
Ecd, Hk2, Zfp827, Pno1, Tmem201, Kit, Rpf2, Ebna1bp2, Ccr5, Mybbp1a, Rab11fip3, Lyar, Abce1, Chmp4b, Noc4l, Cxcr6, Polr1a, Esf1, Batf, Lpxn, Prep, Ndufaf4, Tomm40, C1qbp, Nop2,
Wdr5, Ipo5, Ddx10, Eif5b, Adam19, Pwp2, Tbl3, Ccr2, Elac2, Fyn, Dkc1, Runx2, Urb1, Rrs1, Bcat1, Pum3, Znhit6, Il21, Trmt61a, Chn1, Dnaja3, Wdfy2, Dhx33, Rorc, Fndc3a,
Il17a, Ccdc86, Cobll1, Psmd7, Polr3e, Trpm6, Stard3, Ccr6, Eif3b, Cluh, Larp1, Bysl, Tpbg, Gm21092, Sgsm3, Aen, Ptpn13, Alcam, Srm, Furin, Utp6, Polr1e, Naa25, Nsun2, Plekho1,
Il1r2, Sgms2, 2610005L07Rik, Umps, Usp31, Ifrd2, Tma16, Polr3d, Nat10, Lrrfip2, Piezo1, Cysltr1, Ruvbl2, Prag1, Mphosph10, Polr1g, Il10, Atad3a, Uck2, Cdk5r1, Ddx18, Gm6483, Havcr2, Gemin5, Slc25a51,
Nhp2, Perp, Gars1, Il17f, Bltp3b, Ercc1, Sack1g, Ddx56, Polr3g, Wdr12, Cdk6, Atf6, Dnajc2, Malt1, Mtap, Ppa1, Wars1, Dnajc11, Gm21769, Ddr1, Ksr1, Grwd1, Rwdd4a, Vkorc1l1, Cpe,
Nifk, Rpl26, 6820431F20Rik, Ftsj3, Etv6, Pus7, Egln3, Gtf2f2, Ppan, Wdr75, Mettl13, Ipo4, Il23r, Adsl, Heatr1, Nol9, Scn1b, Ptpn4, Larp4, Gm10557, Ggta1, Sipa1l2, Scart2, Tars1, Ncs1

Down-regulated or lower (250):
4930523C07Rik, Abca1, Abca2, Abcb1a, Adcy7, Adgre5, Adora2a, Ahdc1, Ahnak, Akna, Arhgap18, Arhgap4, Arhgap45, Arhgap9, Arhgef1, Arl13b, Arl5c, Armcx2, Arrb1, Asap1, Atg2a, Atm, Atosa, Atp8a1, B4galnt1,
Bcl6, Bex3, C2cd5, Calcoco1, Card11, Cbarp, Ccl3, Ccl4, Ccnd3, Ccr7, Ccr8, Cd27, Cd81, Cd86, Cdk19, Celsr1, Cep164, Cers6, Chd2, Clk1, Cpne8, Crebrf, Crim1, Ctdsp2, Ctsw,
Cux1, Cxcr3, Cxcr4, Ddb2, Dennd1c, Dennd4a, Dgka, Dlg4, Dock8, Dusp1, Dusp10, Dusp16, Ecm1, Egr3, Elovl5, Eno3, Entrep3, Ephx1, Ergic1, Ets2, Evl, Fam168a, Fam43a, Filip1l, Flt3l,
Fosb, Foxo3, Fyb1, Galnt6, Gbp10, Gbp2, Gbp4, Gbp9, Glipr2, Gm14586, Gm15772, Gpr171, Gprasp1, Grk2, Gvin2, H2-Q7, H2-T22, Hadhb, Hdac1, Hectd4, Helz, Ifnar1, Ifng, Ifngr1, Ift80,
Igf2r, Iigp1, Ikbke, Il21r, Inpp5d, Ints6l, Irag2, Irak2, Itga4, Itga6, Itm2a, Itpkb, Itpr3, Jakmip1, Jund, Kcnf1, Klf4, Klhl24, Kmt2c, Ldb1, Ldhb, Limd2, Lmna, Lpin1, Lrrc32,
Ltb, Map4k2, Mbd5, Mboat7, Mfap1a, Mical3, Mideas, Mknk2, Mkrn2, Mllt3, Mob3a, Mppe1, Mroh1, Mrtfa, Mxd4, Myo18a, Nab2, Ncoa1, Ndrg3, Nlrc3, Nr4a2, Nrp1, Nup210, P2ry10, Pacs1,
Pbxip1, Pcnt, Pdcd4, Pecam1, Phf1, Phf21a, Pik3r1, Pitpnc1, Pitpnm1, Pkn1, Plcb2, Plcg1, Pnpla7, Ppm1h, Ppm1l, Ppm1m, Ppp1r12b, Ppp2r5c, Prex1, Pkd1, Ptger1, Rab37, Rassf2, Rassf3, Rere,
Rfx1, Rin3, Ripor2, Rnf123, Rnf213, Samd9l, Sapcd1, Saraf, Scarb2, Scd2, Scml4, Selenop, Sema4c, Sh3bp1, Sidt1, Sik1, Sipa1l3, Slamf7, Slc12a6, Slc25a36, Slc28a2, Slc43a2, Slc44a2, Smpdl3a, Socs5,
Sorl1, Sp100, Sp110, Sptbn1, Srgap2, Ssbp3, Ssh1, Ssh2, St8sia1, St8sia6, Stat6, Stk39, Stk4, Syne1, Tapbpl, Tbx21, Tcf7, Tcp11l2, Tecpr1, Tent5c, Tex2, Tgfbr3, Tinf2, Tmem243, Tmx4,
Tnfrsf19, Tnrc18, Tob2, Tsc22d1, Ttc7, Ttyh3, Tut4, Txnip, Uba7, Ubac2, Ube2h, Usp2, Vamp1, Vav2, Vps13c, Vps41, Wdtc1, Whrn, Wls, Ypel3, Zbtb10, Zbtb4, Zc3hav1, Zdhhc15, Zer1

Gene list: T-Bet Stat6 Il-9-Mediated Dermatitis-Like GSE156288 2
Study: GSE156288
